Flumatinib (mesylate)_RPMI-7951
Homo sapiens, Harmonizome dataset Tahoe Therapeutics Tahoe 100M Perturbation Atlas

Flumatinib (mesylate) perturbation in RPMI-7951 cell line (Tahoe Therapeutics)

Set type: drug perturbation
Association: gene-drug perturbation associations by differential expression of gene following drug perturbation
Measurement: gene expression by RNA-seq

Increased expression (100):
- MYH9 (myosin heavy chain 9)
- PGK1 (phosphoglycerate kinase 1)
- FN1 (fibronectin 1)
- STC1 (stanniocalcin 1)
- CXCL8 (C-X-C motif chemokine ligand 8)
- CD109 (CD109 molecule)
- VIM (vimentin)
- PLOD2 (procollagen-lysine,2-oxoglutarate 5-dioxygenase 2)
- HIF1A (hypoxia inducible factor 1 subunit alpha)
- EEF2 (eukaryotic translation elongation factor 2)
- FAM13A (family with sequence similarity 13 member A)
- SPTBN1 (spectrin beta, non-erythrocytic 1)
- HSP90AB1 (heat shock protein 90 alpha family class B member 1)
- RAD23B (RAD23 nucleotide excision repair protein B)
- ZNF292 (zinc finger protein 292)
- ESYT2 (extended synaptotagmin 2)
- ERO1A (endoplasmic reticulum oxidoreductase 1 alpha)
- PPP1R15A (protein phosphatase 1 regulatory subunit 15A)
- EYA1 (EYA transcriptional coactivator and phosphatase 1)
- CEMIP (cell migration inducing hyaluronidase 1)
- SPOCK1 (SPARC (osteonectin), cwcv and kazal like domains proteoglycan 1)
- NUP58 (nucleoporin 58)
- HNRNPA2B1 (heterogeneous nuclear ribonucleoprotein A2/B1)
- COL6A2 (collagen type VI alpha 2 chain)
- SNAP25 (synaptosome associated protein 25)
- SET (SET nuclear proto-oncogene)
- GBE1 (1,4-alpha-glucan branching enzyme 1)
- YWHAZ (tyrosine 3-monooxygenase/tryptophan 5-monooxygenase activation protein zeta)
- ANGPTL4 (angiopoietin like 4)
- UBA6 (ubiquitin like modifier activating enzyme 6)
- BHLHE40 (basic helix-loop-helix family member e40)
- MEF2A (myocyte enhancer factor 2A)
- FMNL2 (formin like 2)
- BNIP3L (BCL2 interacting protein 3 like)
- PDK3 (pyruvate dehydrogenase kinase 3)
- LRRFIP2 (LRR binding FLII interacting protein 2)
- ZNF395 (zinc finger protein 395)
- BNIP3 (BCL2 interacting protein 3)
- FAM162A (family with sequence similarity 162 member A)
- RPL4 (ribosomal protein L4)
- RNF145 (ring finger protein 145)
- FLNA (filamin A)
- TFG (trafficking from ER to golgi regulator)
- HILPDA (hypoxia inducible lipid droplet associated)
- ATP13A3 (ATPase 13A3)
- RAB8B (RAB8B, member RAS oncogene family)
- HSP90AA1 (heat shock protein 90 alpha family class A member 1)
- PATL1 (PAT1 homolog 1, processing body mRNA decay factor)
- NFE2L1 (NFE2 like bZIP transcription factor 1)
- MMP2 (matrix metallopeptidase 2)
- HNRNPU (heterogeneous nuclear ribonucleoprotein U)
- RPS12 (ribosomal protein S12)
- KCNMA1 (potassium calcium-activated channel subfamily M alpha 1)
- SLC2A1 (solute carrier family 2 member 1)
- XPO1 (exportin 1)
- TMEM178B (transmembrane protein 178B)
- UBA5 (ubiquitin like modifier activating enzyme 5)
- ANXA2 (annexin A2)
- TOP2A (DNA topoisomerase II alpha)
- RAB18 (RAB18, member RAS oncogene family)
- HOOK2 (hook microtubule tethering protein 2)
- NAP1L1 (nucleosome assembly protein 1 like 1)
- MYO1B (myosin IB)
- USP3 (ubiquitin specific peptidase 3)
- MKI67 (marker of proliferation Ki-67)
- ELL2 (elongation factor for RNA polymerase II 2)
- HMGB2 (high mobility group box 2)
- INSIG2 (insulin induced gene 2)
- UGCG (UDP-glucose ceramide glucosyltransferase)
- KMT2E (lysine methyltransferase 2E (inactive))
- HNRNPA1 (heterogeneous nuclear ribonucleoprotein A1)
- SNAPC1 (small nuclear RNA activating complex polypeptide 1)
- ARRDC3 (arrestin domain containing 3)
- CALR (calreticulin)
- MATR3 (matrin 3)
- CTDSPL2 (CTD small phosphatase like 2)
- PREPL (prolyl endopeptidase like)
- SRRM2 (serine/arginine repetitive matrix 2)
- SF3B1 (splicing factor 3b subunit 1)
- DDIT4 (DNA damage inducible transcript 4)
- PHC3 (polyhomeotic homolog 3)
- PDE4D (phosphodiesterase 4D)
- PLEC (plectin)
- NAMPT (nicotinamide phosphoribosyltransferase)
- ATP2C1 (ATPase secretory pathway Ca2+ transporting 1)
- COPA (coat protein complex I subunit alpha)
- NCKAP1 (NCK associated protein 1)
- ZEB2 (zinc finger E-box binding homeobox 2)
- TOP2B (DNA topoisomerase II beta)
- CENPC (centromere protein C)
- RPL5 (ribosomal protein L5)
- KPNA1 (karyopherin subunit alpha 1)
- MYOF (myoferlin)
- PTP4A2 (protein tyrosine phosphatase 4A2)
- SLC6A6 (solute carrier family 6 member 6)
- SPAG5 (sperm associated antigen 5)
- RPS17 (ribosomal protein S17)
- KIAA1217 (KIAA1217)
- PPP2R2A (protein phosphatase 2 regulatory subunit Balpha)
- PCBP2 (poly(rC) binding protein 2)

Decreased expression (100):
GAPDH, HSPA5, COL1A1, COL1A2, FTL, EGR1, TMSB10, CLIC4, TFPI2, PSD3, POTEF, UBC, ANKRD28, SEC31A, IER3, RRBP1, HM13, ZFAND3, CALU, H1-0, CDH13, GLIS3, ZEB1, RPS6, GOLGB1,
RABGEF1, ZBTB20, SETD5, ATP2B1, PPIB, ABL2, AHNAK, EXT1, ZBTB38, MT2A, ASPH, NF1, TPT1, RAB5A, B2M, RAB7A, IL1B, USP34, CDCP1, ARPC2, TPM4, PTPRG, RAB1A, HDLBP, HLA-B,
INTS6, MON2, DOCK5, TRIP12, MAP4, GLG1, ASH1L, ARFGEF2, TPM1, DNAAF9, NDRG1, RALY, RFX8, SLIT2, ARF4, GSK3B, RPS21, FAM20C, NRP1, TXNRD1, HDAC8, RBM39, CDK13, AGAP1, ANKHD1,
GARS1, P4HB, MAP1LC3B, DSTN, NKTR, SP100, MAP1B, ZMYND8, GCC2, FBN1, IARS1, VDAC1, VEGFA, BLZF1, NPAS2, TCF12, MCL1, ATG7, CANX, NCOA7, ZNF609, SENP5, PTMA, COL6A1, NBEA
